Amiloride-22 mg/kg in CMC-Rat-Heart-3d
Rattus norvegicus, Enrichr library DrugMatrix

Set type: genes differentially expressed in rat or human cells and tissues after a compound
Resource: https://ntp.niehs.nih.gov/drugmatrix/

Up-regulated or higher (254):
Postn, Man1c1, Bag1, Rps6, Hmga2, Dennd2b, Retsat, Lsm14a, Serbp1, Luc7l2, Lgalsl, Ccng1, Egln1, Ppp1cb, Msl2, Vdac3, Rps8, Irf2bpl, Use1, Atp5f1a, Ncoa1, Tmem256, Inpp5a, Emc10, Trim2,
Golga7, Cxxc5, Bag3, Calm2, Pitpnb, Rpl23, Krcc1, Galnt2, Wls, Akt2, Zc3h15-ps3, Cltc, RGD1561181, Prps1, Scn4a, Usp18, Hypk, Tns1, Dapk1, Cox6a2, Ndufb10, Dlc1, Nek7, Hand1, Banf1,
Slc16a1, Sec31a, Pgam1, Gpc1, Nlgn2, Glul, Etfb, Slain2, Fam111a, Tmem38a, Ankrd13c, Kcnt1, Tnks2, Swi5, Inhbe, Txnip, Hadhb, Rbbp7, Gsta2, Ehd1, Rps3a, Bcap31, Hprt1, Tacr1, Zfp638,
Sorbs2, Rhot1, Sptbn1, Tmem50a, Fhl1, Trak1, Samd9, Ece1, Miga2, Acta1, Pmpca, Zfp36l2, Serping1, Bola1, Srrm2, Tle5, Cep85, Nomo1, Med1, Prkar1a, Pnpla2, Atp5po, Rbpms2, Pkdcc, LOC100910973,
Atp1b1, Mmrn2, Sod1, Rsl1d1, Tarbp2, Alpk3, Psmc2, Sars1, Tob2, Capn15, Cnot10, Ndufb5, Clic5, Slc4a1ap, Mgp, Stard7, Sdcbp, Eif5b-ps1, Mavs, Bzw2, Glod5, Tubb4b, Lyve1, Ankrd10, Rexo2,
Dcph1, Acox1, Chchd3, Slc25a3, Apoo, C1qb, Myh9, Hspa4, Rps19, Acat1, Kmt2b, Tgm2, Enpep, Lrpprc, Ap2m1, Tpm1, Mphosph8, Cpt1b, St3gal6, Fmc1, Cdk19, Ndufs6, Ankrd9, Tmed9, Coq10a,
Fh, Cryab, Rmi1, Akap17a, Atp5mf, Ldhb, Lypla1, Doc2g, Adora3, Txlnb, Dsp, Alas1, Snx3, Mdh2, Usp14, Ifit3, Ldha, C1qa, Kank1, Dyrk2, Gripap1, Trappc13, Pabir1, Spag9, C1qc,
Uba2, Hectd1, Coq3, Htra3, Hltf, Ptpn11, Ldb3, Nexn, Msl1, Oas1k, Inha, Slc35f5, Abcb6, Tpt1, Psmd11, Vegfa, Micos10, Ucp2, Nudt4, Son, Tgoln2, Fgf9, Rtl8a, Bri3, Mypn,
Anp32e, Pde4dip, Vps25, Ptcd3, Ndufs2, Bud31, Baat, Tcea3, Zfp142, Araf, Ttc19, Fez2, Ywhah, Pacsin2, Ankmy2, Ccnt2, Uqcrh, Hnrnpk, Sorbs1, Pyroxd2, Cisd3, Adprhl1, Irf7, Pdia3, Csrp3,
Plpp7, Hrg, Lamp1, Hspa8, Hspb7, Popdc2, Acadl, Hnrnpm, Ghdc, Bfar, Rbpms, Dock9, Ppfibp1, Raly, Kdelr2, Cs, Clic2, Pdlim3, Pde4b, Hmgb1, Dusp11, Rnase4, Cycs, Zfand6, Rbm39,
Rere, Rab11fip5, Qki, Pcca

Down-regulated or lower (346):
Hbs1l LOC100125365 Nfib Cox5a Rps20 Atp5f1c Neurl2 Snw1 Scoc Stmn1 Fbxo6 Ptgis Rhoc Copz1 Pth2r Bsg Grpel1 Tprg1l Pccb Ap1s2 Mrps16 Ca3 Prph Rps10 Psma1
Vps29 Mcrip2 Ppp1r3c Bcas2 Rpl6 Vegfb Pmvk Rnf5 Wsb2 Hnrnpa1 Coq7 Cd48 Mrps25 Sirt5 Mlip Dctn5 Coa5 Hopx Nrep Mpp1 Ppp2ca Amfr Csde1 Nsa2 Ttc1
Nid2 Tubb5 Tpd52l1 Trap1 Plpp3 LOC690109 Timm13 Tcp1 Snapin Rrad Gpx3 Bnip3l Btbd1 Ndufb8 Fads3 Palm2akap2 Rab11b Pdp1 Iqsec2 Psmd3 Gdi2 Fabp4 Trir Pdk1 Paqr6
Npm1 Efr3a Bach1 Copb2 Cavin2 Samm50 Cox8b Cdv3l1 Ramp2 Cfap20 Mrps31 Psmd6 Trappc5 Trappc1 Lsm5 Bpnt1 Higd2a Mrps7 Acaa2 Selenof Eif2s1 Cpd Phb2 Tppp3 Akr1b1
Fbln5 Rbis Ndufa5 Nptxr Col4a5 Col5a1 Atp5f1d Nme2 Pcolce Ucp1 Mbd3 Lage3 Atp5mc2 Zfp36l1 Clu Hspe1 Acads Rack1 Btg2 Ube2b Cdc50a Eef1g Ndufa10l1 Ppp2cb Rhoa
Nap1l4 Napa Atp5mc1 Sparc S100a16 Cdc42 Mpc1 Ppp2r1b Ndufb11 Ctbp1 Mcee Gadd45a Coprs Akt1 Tnni3 Psmd2 Rnf10 Rps11 Rarres2 Immt Uqcc1 Txn1 Dnpep Flna Psmd4
Trim63 Hadh Btf3 Mrps14 Hcfc1r1 Dstn Mrfap1 Sub1 Cox7b Kmt5a Rab11a Phlda1 Lman1 Ibsp Stmp1 Slc25a20 Col6a1 Tmcc2 Ivd Mrps24 Pecr Cope Dync1i2 Decr1 Tmem126a
Kgd4 Cstb Timm21 Timm17a Pts Pgk1 Cox14 Sccpdh Actn2 Mrps18b Mtch2 Khk Eln Ppargc1a Igfbp3 Tagln2 Atp6v1c1 Alas2 Agl Dpp7 Ndufv2 Pole4 Cyb5b Mybpc3 Cnot9
Dynll1 Pnp Xirp1 Fitm1 Ndufb7 Mrpl9 Ccnd2 Itgb1bp2 Dars1 Lamtor1 RGD1565889 Serf2 Cops9 Ybx3 Rps15 Hsbp1 Cisd1 Cavin1 Degs1 Sdhd Myl3 Popdc1 Gja1 RGD1564906 Pfdn5
Mfge8 Ckm Atp5mc3 Trpc4ap Septin4 Cox7a2l Lamtor2 Chmp6 Gabarap Csrp1 Tsc22d4 Ndufa3 Pkig Alox15 Mrpl45 Tagln Rnf114 Cacna2d1 Gnb1 Ndufs7 Arid2 Dusp3 Taldo1 Uqcc2 Mrpl41
Acadm Rras2 Rpl39 Apln Vamp5 Maf1 Pgm2 Macrod1 Mrps35 Dus1l Ca14 Selenop Ppp1ca Rela Tsc22d1 Phospho1 Bag6 Mrpl43 Canx Rangrf Cbx6 Arf4 Ppif Habp4 Tmem134
Sh3bgr Mrpl16 Rpl10 Eef2 Ubqln1 Adamts1 Id3 Col4a1 Acsl1 Mrps9 Sln Mterf4 Unc119 Rab5if Col6a3 Dync1li2 Rpsa Uqcrc2 Htra1 Lgals1 Usp5 Phpt1 Cidea Vim Ehd2
Sert1 Ppa1 Trappc2l Spink8 Cd36 Ephx2 Dhrs7c Pgap6 Ube2z Hhatl Eef1b2 Calm3 Lmod2 Cnot8 Hspb6 Guk1 Cbr4 C7h8orf82 Ccdc80 Dnaja2 Suclg1 Cavin3 Card19 Ccn2 Itga7
Idh3g Ehd4 Casq2 Amhr2 Clpx RT1-Da Obscn Igfbp5 Eif4e2 Tmem80 Dcn Acadvl Ltbp4 Abcf1 Tpm4 Rock2 Akr1a1 Lamp2 Rpl12 Rpl10a Atp2b1
